Organism: Mus musculus
Source: Enrichr library Disease Perturbations from GEO
Set type: genes differentially expressed in disease samples or models against controls
Resource: http://www.ncbi.nlm.nih.gov/geo/

Up-regulated or higher (266):
Gk, Slc34a2, Cd74, Iigp1, Tmsb4x, Rps5, Morf4l2, Col1a1, Lrg1, Rps24, Fbxo6, Hspd1, Ndufa5, Prom1, Acta2, Tgm3, Mal, Sumo1, Cfl1, Rock2, Myadm, Rbbp7, Dmpk, Akr1c13, Col4a1,
Cox7c, Akr1a1, Acadm, Gm10845, Tuba1b, Igkv7-33, Fhl1, Slc7a9, Ndufv1, Tgtp1, Mogs, Calm2, Eif3c, Azin1, Rrbp1, Hspa9, Actg1, H2-DMb1, Rpl41, Hsd17b11, Il18bp, Pgk1, Pcyt2, Sprr2e, Cox7a2,
Atp6v0b, Gapdh, Upp1, Mylk, Saa2, AW112010, Cdc42se1, Actr3, Hk2, Erh, Cd164, Dbnl, Irf1, Scd2, Rnf10, Macf1, Slmap, Gas5, Sfn, Lgals4, Atp5mk, S100a10, Rpsa-ps10, Alas1, Cideb,
Reg3b, Dsg2, Socs3, Slc26a2, Uqcrc2, Psmb6, Gbp2b, Ndufc1, F11r, Nucleolin, Ifi47, Rpl37, Rps2, Calml4, Tat, Anxa3, Csrp1, H2-Eb1, Krtap5-1, Krt8, Nherf1, Psmb10, Anxa2, Ppia, Selenot,
Slc31a1, Cystm1, Snrp1c-ps2, Fdft1, Saa3, Prss30, Rxrb, Rpl7, Ctnnb1, Plet1, Pomp, Sprr2a1, Mapk6, Hsp90b1, Klf6, Hmgcs1, Spns1, Cpne3, Plekhb2, Atp6v0c, Col6a3, Ly6a, Hif1a, Ahnak, Try5,
Smpdl3a, Ldha, Cdhr5, Klf10, Abcc3, Igf2bp2, Slc39a4, H2-Q7, Amy2a4, Casp4, Pfkp, Rpl6, Micos13, Pigr, Mmp7, Ddx3y, Myh11, Slc44a4, Eln, Fuca1, Tax1bp1, Hspa5, Cltc, Reg3g, Hsp90aa1,
Unc50, Ly6c1, Vmp1, Prss2, Cyp2d26, BC094435, Rad21, Ceacam1, Postn, Prr13, Gipc2, Apobec1, Bcl10, Golga4, Pfkl, Atp5pf, Cox7b, Casp7, Sqle, Sprr2b, Tram1, Txn1, Dmbt1, Ak2, Amy2a5,
Tagln, Pla2g2a, Prdx5, Plac8, Idi1, Krt20, Tuba1c, LOC100504882, Cebpd, Eef1a1, Calm1, Prdx1, H2-Aa, Tmem50b, Abcd3, Muc17, Brox, Sem1, Rars1, Psma3, Cd14, Ctss, Psmb2, Try10, Pglyrp1,
Rpl19, Fos, MARC2, Actg2, Tpi1, Cyp2d12, Ermp1, Myh14, Lmo7, Pabpc1, Actb, Sdhd, S100a11, Krt19, Dcaf12, Prnp, Dstn, Tceal9, Trappc2l, Igtp, Ppp2r1a, Ptp4a1, Psmb8, Ctnnd1, Atp5po,
Mtch2, S100a8, Atox1, Cldn8, Pkm, Elf3, Copb2, Arl1, Aqp4, Gbp2, Cd38, Sox13, Npm1, Sumo3, Muc13, Tpt1, Ankfy1, Gpx2, Ly6g, Myh9, Slc35b1, Jpt1, Msrb1, Capn5, Fdps,
Ywhaz, Capza1, Coro1c, Adamdec1, Cog6, H2-DMa, Ethe1, Cdcp1, Morf4l1, Psmb9, Mep1b, Fam3b, Mrps14, Sod1, Pnp, Slc25a20

Down-regulated or lower (334):
A4galt, Abcb1a, Abhd16a, Acaa2, Acp5, Adh1, Ahcyl1, Akr1b8, Aldh1a1, Aldh2, Ang3, Aoc1, App, Aqp8, Arfgap2, Arln, Arpc3, Atg12, Atp5c1-ps, Atp5f1c, Atp6v0e, Banf1, Btg1, Btg2, Ca1,
Cab39, Ccnb2, Cd24a, Cd63, Cd81, Cd9, Cdkn1a, Cdx1, Cela1, Cfd, Chchd10, Chchd3, Chrac1, Ckmt1, Clca1, Clk1, Clptm1, Cmbl, Cmpk1, Cox6a1, Cox7a2l, Crip1, Cript, Csde1, Csrp2,
Cstb, Ctdsp2, Ctsd, Ctse, Cyb5a, Dazap2, Ddc, Degs2, Dhrsx, Dpep1, Dscaml1, Ech1, Eef2, Efna1, Efnb2, Ei24, Eif1, Eif3k, Eif3m, Elob, Emp1, Epcam, Epn1, Erbb3, Errfi1,
Esd, Fabp2, Fam120a, Fam3d, Fcgbp, Fkbp5, Fth1, Ftl1-ps2, Gclc, Gclm, Ggh, Ginm1, Glrx3, Gm10221, Gm15772, Gm3724, Gm6570, Gna11, Gnas, Gnb2, Gng5, Gnpnat1, Golph3l, Gpr15lg, Gps1,
Grcc10, Gsk3a, Gstk1, Gstm1, Gstm3, Gstp1, Gucd1, H1f2, H2ac6, H2af-ps2, H2bc4, Hadh, Hadhb, Hao2, Higd2a, Hint1, Hk1, Hmgcs2, Hmox1, Hopx, Hpcal1, Hpgd, Hsp90ab1, Hspa1b, Hsph1,
Ifi27, Ifi27l2a, Ifi30, Ifih1, Ifit1, Ifit3, Imp3, Igh-VJ558, Ighm, Ighv1-74, Igkc, Igkj1, Igkv4-55, Igkv4-58, Igkv4-59, Igkv4-68, Igkv4-70, Igkv4-72, Igkv4-74, Igkv4-91, Igkv6-15, Irf7, Irf9, Isca2, Itln1,
Itm2b, Bri3, Jak1, Jchain, Jtb, Jund, Kdelr1, Klf5, Klk1, Klk1b1, Klk1b22, Klk1b5, Klk1b9, Laptm4a, Lgals3, Lgals3bp, Lgals9, Limk1, Llgl2, Lmna, LOC100046359, Lta4h, Ly6g6c, Lyz2, Map1lc3b,
Max, Mfge8, Mgst1, Mgst2, Mgst3, Mkrn1, Mob1a, Mptx1, Mrpl24, Mt1, Mt2, Mxd4, Myl12a, Ndufa7, Ndufb9, Ndufs5, Nek7, Nudt19, Nudt4, Nupr1, Ocel1, P2rx4, Pcbp1, Pcbp2, Pdha1,
Pdhb, Pgm2, Pla2g10, Plbd1, Plgrkt, Plin2, Plk3, Pnrc2, Polr2f, Ppa1, Ppib, Ppp2cb, Ppy, Prdx6b, Ptgr1, Ptms, Ptp4a2, Ptprr, Pttg1ip, Pmp22, Rab3d, Rab8a, Rabac1, Rack1, Ramp1,
Reep5, Retnlb, Retreg1, Rnasek, Rnpepl1, Rpl13, Rpl14, Rpl18, Rpl21, Rpl22l1, Rpl23a, Rpl27a, Rpl27a-ps4, Rpl3, Rpl36, Rpl7a, Rpl8, Rplp0, Rps10, Rps11, Rps15a, Rps16-ps2, Rps17, Rps18-ps6, Rps19,
Rps26, Rps27a, Rps27rt, Rps3, Rps3a1, Rps6, Rps7, S100a6, Sbds, Scamp1, Scin, Sdhb, Sec61b, Selenbp1, Selenof, Serinc3, Serpinb6a, Sgk1, Sgpp1, Shisa5, Slc12a2, Slc20a1, Slc25a39, Slc2a1, Slc44a1,
Slc51a, Slc60a1, Slfn4, Smdt1, Smim14, Snrpd2, Snrpe, Snx3, Sowahc, Sp3, Spdef, Spink4, Sprr2i, Sri, St3gal6, Stard10, Stim1, Stxbp1, Sult1d1, Sun2, Sycn, Sypl1, Taldo1, Tcf12, Me1, Tfcp2l1,
Tff1, Tff2, Tff3, Tgoln1, Tle5, Tmem165, Tmem234, Tnni1, Tomm7, Trak1, Trim25, Trim28, Trir, Tspo, Txnip, Ubb, Ubc, Ube2r2, Ubl5, Ugdh, Ugt1a10, Ugt2b34, Uqcrb, Uqcrh, Vdac3,
Vkorc1, Vps54, Wdr83os, Wfdc2, Xist, Xpr1, Ybx1, Zg16

Gene list: Colitis C0009319 mouse GSE2172 sample 401
Study: GSE2172
